LJP009 A375 24H-KIN001-127-10
Homo sapiens, Enrichr library LINCS L1000 Chem Pert

Set type: genes differentially expressed after treatment with a drug or compound
Resource: https://clue.io/

Up-regulated or higher (148):
SOX9 CEMIP2 LEF1 SVIL XYLT1 FADS1 ADGRE5 PLEKHA5 SQSTM1 CD55 STC1 DUSP10 SQLE ECM1 WDTC1 CAMK2N1 DNAJC6 WIPI1 CYP51A1 CAVIN3 TXNIP HLA-DQA1 DHCR24 TBC1D16 IFITM1
IRS2 PAIP1 RAMP1 NUPR1 ERG28 SPRY1 DHCR7 WNT5A WDR45 NIPSNAP1 TSPAN13 SLC38A6 APOD TF HMGCS1 TPP1 MVP PTGES USP22 TIPARP SERPINB1 SLC67A1 BHLHE41 H2BC12 CCL20
GSN TGM2 SCCPDH CFB PLCB4 PHLDA1 OSBPL3 GNAS STXBP1 SNAI2 RPL36 IDI1 ITPRID2 COBL MUC5B QPCT DMBT1 OPTN STK26 ST3GAL5 TCN1 DUSP4 KCNN4 KDSR DYNLT3
IDS CEBPB TNC CHI3L1 CLCN3 CHPT1 CST2 R3HDM2 LDLR C3 RNMT SCD CST1 LXN H2BC12L COL15A1 MXRA5 CST4 H2BC5 BZW2 FN1 SOD2 CEACAM6 NPAS2 LGALS3BP
EFNB2 ENO2 BEX4 FZD7 AIM2 ORAI3 S100P XIST HACD1 ROBO1 MAGEA3 SULT1C2 GAGE3 LSS STK39 IGFBP3 BBLN ACACA NNMT GSTA4 H2AC6 TMEM158 RETREG1 DDX17 LGR5
HMGA2 SLC11A2 GPRC5A MAGEA12 MSMO1 POPDC3 CEMIP HMGCR FDPS APOL1 TIMP3 PAM NSDHL PERP FDFT1 FXYD3 LCN2 SYT17 PRAF2 ERBB3 DAB2 KLF5 ALDOA

Down-regulated or lower (149):
- ADH1B (alcohol dehydrogenase 1B (class I), beta polypeptide)
- AKR1B10 (aldo-keto reductase family 1 member B10)
- AKR1C1 (aldo-keto reductase family 1 member C1)
- AKR1C2 (aldo-keto reductase family 1 member C2)
- AKR1C3 (aldo-keto reductase family 1 member C3)
- ANP32A (acidic nuclear phosphoprotein 32 family member A)
- AQP3 (aquaporin 3 (Gill blood group))
- ARHGDIA (Rho GDP dissociation inhibitor alpha)
- ASF1B (anti-silencing function 1B histone chaperone)
- ASPM (assembly factor for spindle microtubules)
- AURKA (aurora kinase A)
- AURKB (aurora kinase B)
- BCHE (butyrylcholinesterase)
- BIRC5 (baculoviral IAP repeat containing 5)
- BLNK (B cell linker)
- BUB1 (BUB1 mitotic checkpoint serine/threonine kinase)
- CA2 (carbonic anhydrase 2)
- CCNA2 (cyclin A2)
- CCNB2 (cyclin B2)
- CCND2 (cyclin D2)
- CCNF (cyclin F)
- CDC20 (cell division cycle 20)
- CDC25A (cell division cycle 25A)
- CDC42 (cell division cycle 42)
- CDC6 (cell division cycle 6)
- CDK1 (cyclin dependent kinase 1)
- CDKN3 (cyclin dependent kinase inhibitor 3)
- CENPA (centromere protein A)
- CEP55 (centrosomal protein 55)
- CHEK1 (checkpoint kinase 1)
- CKS1B (CDC28 protein kinase regulatory subunit 1B)
- CKS2 (CDC28 protein kinase regulatory subunit 2)
- CLPX (caseinolytic mitochondrial matrix peptidase chaperone subunit X)
- CRYAB (crystallin alpha B)
- CSE1L (chromosome segregation 1 like)
- DCK (deoxycytidine kinase)
- DEFB1 (defensin beta 1)
- DLGAP5 (DLG associated protein 5)
- DNASE1L3 (deoxyribonuclease 1L3)
- DTL (denticleless E3 ubiquitin protein ligase adapter)
- EFEMP1 (EGF-like fibulin extracellular matrix protein 1)
- EGFR (epidermal growth factor receptor)
- EIF5 (eukaryotic translation initiation factor 5)
- EPHX2 (epoxide hydrolase 2)
- ESPL1 (extra spindle pole bodies like 1, separase)
- EXO1 (exonuclease 1)
- FANCI (FA complementation group I)
- FEN1 (flap structure-specific endonuclease 1)
- FHL1 (four and a half LIM domains 1)
- FMO1 (flavin containing dimethylaniline monoxygenase 1)
- FSCN1 (fascin actin-bundling protein 1)
- GATM (glycine amidinotransferase)
- GINS1 (GINS complex subunit 1)
- GINS2 (GINS complex subunit 2)
- GTSE1 (G2 and S-phase expressed 1)
- GUCY1A1 (guanylate cyclase 1 soluble subunit alpha 1)
- H4C3 (H4 clustered histone 3)
- HJURP (Holliday junction recognition protein)
- HMMR (hyaluronan mediated motility receptor)
- HPGD (15-hydroxyprostaglandin dehydrogenase)
- HSPD1 (heat shock protein family D (Hsp60) member 1)
- IGHM (immunoglobulin heavy constant mu)
- IGL (immunoglobulin lambda locus)
- KCTD12 (potassium channel tetramerization domain containing 12)
- KIF14 (kinesin family member 14)
- KIF15 (kinesin family member 15)
- KIF18B (kinesin family member 18B)
- KIF20A (kinesin family member 20A)
- KIF23 (kinesin family member 23)
- KPNA2 (karyopherin subunit alpha 2)
- KRT5 (keratin 5)
- KRT7 (keratin 7)
- LHX2 (LIM homeobox 2)
- LMNB1 (lamin B1)
- LPL (lipoprotein lipase)
- MAD2L1 (mitotic arrest deficient 2 like 1)
- MATN2 (matrilin 2)
- MCM10 (minichromosome maintenance 10 replication initiation factor)
- MCM5 (minichromosome maintenance complex component 5)
- MELK (maternal embryonic leucine zipper kinase)
- MKI67 (marker of proliferation Ki-67)
- MRTO4 (MRT4 homolog, ribosome maturation factor)
- MT1F (metallothionein 1F)
- MT1M (metallothionein 1M)
- MYBL2 (MYB proto-oncogene like 2)
- MYCBP (MYC binding protein)
- NAV3 (neuron navigator 3)
- NCAPG (non-SMC condensin I complex subunit G)
- NCAPG2 (non-SMC condensin II complex subunit G2)
- NDC80 (NDC80 kinetochore complex component)
- NDRG2 (NDRG family member 2)
- NFIB (nuclear factor I B)
- NT5DC2 (5'-nucleotidase domain containing 2)
- PARP2 (poly(ADP-ribose) polymerase 2)
- PBK (PDZ binding kinase)
- PCK1 (phosphoenolpyruvate carboxykinase 1)
- PCLAF (PCNA clamp associated factor)
- PHGDH (phosphoglycerate dehydrogenase)
- PLCL2 (phospholipase C like 2)
- PLK1 (polo like kinase 1)
- POLE2 (DNA polymerase epsilon 2, accessory subunit)
- PRC1 (protein regulator of cytokinesis 1)
- PSAT1 (phosphoserine aminotransferase 1)
- PTGER4 (prostaglandin E receptor 4)
- QKI (QKI, KH domain containing RNA binding)
- RACGAP1 (Rac GTPase activating protein 1)
- RAD23B (RAD23 nucleotide excision repair protein B)
- RAD51 (RAD51 recombinase)
- RAD54B (RAD54 homolog B)
- RBBP8 (RB binding protein 8, endonuclease)
- RCC1 (regulator of chromosome condensation 1)
- RFC5 (replication factor C subunit 5)
- RRM1 (ribonucleotide reductase catalytic subunit M1)
- RRM2 (ribonucleotide reductase regulatory subunit M2)
- SH3TC1 (SH3 domain and tetratricopeptide repeats 1)
- SHCBP1 (SHC binding and spindle associated 1)
- SLC2A4RG (SLC2A4 regulator)
- SLC3A1 (solute carrier family 3 member 1)
- SMC2 (structural maintenance of chromosomes 2)
- SMC4 (structural maintenance of chromosomes 4)
- SNRPB (small nuclear ribonucleoprotein polypeptides B and B1)
- SPC25 (SPC25 component of NDC80 kinetochore complex)
- STMN1 (stathmin 1)
- STRA13
- SUV39H1 (SUV39H1 histone lysine methyltransferase)
- TACC3 (transforming acidic coiled-coil containing protein 3)
- TACSTD2 (tumor associated calcium signal transducer 2)
- TCL1A (TCL1 family AKT coactivator A)
- TIPIN (TIMELESS interacting protein)
- TK1 (thymidine kinase 1)
- TMPO (thymopoietin)
- TNFSF10 (TNF superfamily member 10)
- TOP2A (DNA topoisomerase II alpha)
- TPK1 (thiamin pyrophosphokinase 1)
- TPX2 (TPX2 microtubule nucleation factor)
- TRIP13 (thyroid hormone receptor interactor 13)
- TSPYL5 (TSPY like 5)
- TTK (TTK protein kinase)
- TUBB2A (tubulin beta 2A class IIa)
- TYMS (thymidylate synthetase)
- UBE2C (ubiquitin conjugating enzyme E2 C)
- UCHL1 (ubiquitin C-terminal hydrolase L1)
- USP1 (ubiquitin specific peptidase 1)
- VDAC1 (voltage dependent anion channel 1)
- VTCN1 (V-set domain containing T cell activation inhibitor 1)
- YKT6 (YKT6 vesicular SNARE protein)
- ZNF22 (zinc finger protein 22)
- ZWILCH (zwilch kinetochore protein)
- ZWINT (ZW10 interacting kinetochore protein)
